Organism: Homo sapiens
Source: Enrichr library SysMyo Muscle Gene Sets
Set type: genes differentially expressed in disease samples or models against controls
Resource: http://sys-myo.rhcloud.com/

Down-regulated or lower (8):
- ACOT1 (acyl-CoA thioesterase 1)
- CDO1 (cysteine dioxygenase type 1)
- CP (ceruloplasmin)
- CX3CL1 (C-X3-C motif chemokine ligand 1)
- EGR1 (early growth response 1)
- IL33 (interleukin 33)
- LCN2 (lipocalin 2)
- LGALS7 (galectin 7)

Gene set: MGS9 Rat extraocular age7d v birth PMID 15138310
Study: PMID:15138310
